3hr ticlopidine
Rattus norvegicus, Enrichr library TG GATES 2020

Set type: genes differentially expressed in rat or human cells and tissues after a compound
Resource: https://toxico.nibiohn.go.jp/english/

Genes (89):
Srxn1, LOC102546992, Slc22a5, LOC102547700, Cdkn1a, Gpsm2, Oaf, Pdp1, Bdp1, Herpud1, Pla2g12a, Irs2, Sfxn5, Elapor1, Sdc4, Id2, Pcsk9, Sez6, Serpina7, Kat2b, Opn3, Map2k6, Myc, Clcn6, Pdk4,
Spats2l, Arfip1, Bcl2l11, Mid1ip1, Angptl4, Slc10a2, Gck, Tsc22d1, Dtx4, Hamp, Lmcd1, Pxmp4, Pcdh20, Txnrd1, Stbd1, Casp12, Dnajb6, Alas1, Nmnat3, Tsku, Gadd45b, Hsd17b7, Tubgcp3, Trib3, Pptc7,
Tmt1b, Rprm, Insig2, Mfsd2a, H6pd, Htatip2, Tmem184c, Irs1, Pmp22, Agpat3, Unc5cl, Rab30, ALDR5, Irgm2, Lyst, Enc1, Edil3, Pilra, Myorg, F2r, Zfand2a, S1pr1, Nav2, Sult2a2, Cpt1a,
Slc13a4, Ccdc97, Igf2bp3, Zfp697, Mdm2, Rgs16, Cyfip2, Id4, Tsr1, Paip1, Siglecf, Slc25a32, Chmp4c, Wfdc2
